# CRCGN013_HEPG2_24H:E16

Organism: Homo sapiens
Source: Harmonizome dataset Carcinogenome Chemical Perturbation Carcinogenicity Signatures
Set type: small molecule perturbation
Association: gene-small molecule perturbation associations by differential expression of gene following small molecule perturbation
Measurement: gene expression by L1000 assay

methyl (z)-2-(dimethylamino)-n-((methylcarbamoyl)oxy)-2-oxoethanimidothioate 2.51 um perturbation at 24 h in HEPG2 (Carcinogenome)

Increased expression (20):
- NUDT9 (nudix hydrolase 9)
- LCN2 (lipocalin 2)
- IKBKE (inhibitor of nuclear factor kappa B kinase subunit epsilon)
- ADRB2 (adrenoceptor beta 2)
- MINDY1 (MINDY lysine 48 deubiquitinase 1)
- SYNE2 (spectrin repeat containing nuclear envelope protein 2)
- HLA-DMA (major histocompatibility complex, class II, DM alpha)
- DDX42 (DEAD-box helicase 42)
- NOTCH1 (notch receptor 1)
- MLLT11 (MLLT11 transcription factor 7 cofactor)
- CIAO3 (cytosolic iron-sulfur assembly component 3)
- TIAM1 (TIAM Rac1 associated GEF 1)
- SSBP2 (single stranded DNA binding protein 2)
- CASP10 (caspase 10)
- ABHD6 (abhydrolase domain containing 6, acylglycerol lipase)
- CYCS (cytochrome c, somatic)
- DYNLT3 (dynein light chain Tctex-type 3)
- SHB (SH2 domain containing adaptor protein B)
- TMEM123 (transmembrane protein 123)
- CLDN1 (claudin 1)

Decreased expression (25):
ZNF586, UGDH, COG7, SMNDC1, CNDP2, PKIG, IARS2, ARID5B, CCNB2, TRIB3, PPP2R3C, ANKRD10, TLCD3A, TLR4, LDHD, RNF167, RGS2, FABP5, C2CD5, TPBG, CDC20, DNTTIP2, ZNF134, CRK, ZNF304
